Set: BRD-K93229693_2-(2-methoxyphenyl)-N-{4-[5-(3-methoxyphenyl)-1,2,4-oxadiazol-3-yl]phenyl}acetamide_VCAP_24.0_h_10.0_um
Species: Homo sapiens
Database: Harmonizome dataset LINCS L1000 CMAP Signatures of Differentially Expressed Genes for Small Molecules
Set type: small molecule perturbation
Association: gene-small molecule associations by differential expression of gene following small molecule perturbation
Measurement: gene expression by L1000 assay

Increased expression (24):
ZBTB16, TMT1A, ASNS, EIF4EBP1, CES1, ZBTB18, MT1F, VCAN, SERPINE2, THBS2, NREP, RRP12, IGFBP7, RGS2, CCL2, 1060P11.3, IGL, GADD45B, IGLL3P, NIBAN1, HSPA1A, IGHD, POSTN, DDIT4

Decreased expression (13):
- AMD1 (adenosylmethionine decarboxylase 1)
- ANGPT1 (angiopoietin 1)
- CD47 (CD47 molecule)
- CDC20 (cell division cycle 20)
- CSRP1 (cysteine and glycine rich protein 1)
- CTSH (cathepsin H)
- GMPR (guanosine monophosphate reductase)
- GUSBP3 (GUSB pseudogene 3)
- ITGA6 (integrin subunit alpha 6)
- PLA2G2A (phospholipase A2 group IIA)
- SLC47A1 (solute carrier family 47 member 1)
- TNFSF10 (TNF superfamily member 10)
- TPM4 (tropomyosin 4)
